Stannous Fluoride-90 mg/kg in Water-Rat-Kidney-1d
Rattus norvegicus, Enrichr library DrugMatrix

Set type: genes differentially expressed in rat or human cells and tissues after a compound
Resource: https://ntp.niehs.nih.gov/drugmatrix/

Up-regulated or higher (308):
Rps8, Trak1, Rpl10a, Pgcka1, Lamp1, Arpc1a, Rps19, Atp6v0e2, Xylb, Dlc1, Rhcg, Ppp2ca, Slc9a3, Mgat4b, Psma6, Ldhb, Dpp7, Anapc2, RT1-Da, Coprs, Cd74, Tpcn1, Tns1, Thnsl2, Prkd3,
Cstb, Tmem14c, Dab2ip, Cox14, Wbp1l, Psmd4, Cela1, Grpel1, Slc6a8, Psmb3, Csgalnact2, Mgp, Sparc, Hbs1l, Eif2s1, Nme1, Lrpap1, Haao, Acyp1, Mrpl30, Mrpl28, Neurl2, Hmox1, Herpud1, Sptbn1,
Lrp2, Slc7a7, Coro1b, Anapc11, Plac8, Slc22a2, Elovl1, Ak2, Hexa, Hspa5, Hmgn1, Hspe1, Tmem183a, Tsku, Bnip3l, Wbp2, Cox5a, Lcp1, Acss2, Ncoa1, Ggh, Fbp1, Slc4a4, Emc3, Klk1b3,
Slc25a25, Gpx3, Srrm2, Tsc22d1, Rab17, Ndufb7, Pck1, Fam20c, Larp4b, Rab24, Coa5, Bckdk, Ndufb5, Ncbp1, Amfr, Rbm8a, Krt7, Dusp3, Mgst1, Acadl, Tyrobp, Trappc6a, Mrpl11, Acaa2, Acta2,
Cd63, Ndufa3, Nudt16l1, Atp5mc3, C13h1orf115, Ankrd37, Furin, Ewsr1, Acadvl, Washc3, Aadat, Gadd45a, Pnpla2, RGD1564906, Pc, Cxcl12, Plcg1, Mrpl15, Rps6, Sult1c2a, Cdhr5, Atp6v1c1, Selenbp1, Tmem176a, Rin2,
Crtap, Cltrn, Akap17a, Wdfy1, Acaa1b, Sumo3, Bex3, Ccn2, Cd302, Atrnl1, Cotl1, Zfp469, Rbis, Usp2, Kiaa1755, Rbpms2, Manf, Ppp2cb, Fth1, Glb1, Oxa1l, Prph, Rps10, Kcna2, Nit1,
Wdr1, Mrps35, Mrpl16, Slc19a1, Tceal9, Eci3, Slc22a1, Nop53, Ezr, Akr1a1, Mrpl27, Calml4, Tbca, Btbd2, Pdia3, Espn, Rab11fip5, Eif3g, Abhd17c, Tmem150a, Phpt1, Dgkg, Fam120a, Etfb, Pah,
Rnaset2, Depp1, Tmlhe, Clk4, Rps11, Acy1, Kmo, Prxl2b, Prelid1, Psmc4, Myh9, Rpl32, Aspg, Ndufaf8, Fbxw5, Dao, Cib1, Vdac2, Kiaa1191, Cyp2e1, Btf3, Nherf1, Ttc1, Epcam, Fahd2a,
Tatdn2, Ndufa5, Arid2, Rps3a, Sar1b, Psmd2, Rnf19a, Rbbp7, Rps17, Slc17a5, Tollip, Nat8f3, Rps20, Sod1, Tst, Mrpl41, Snx5, Erp29, Gstt3, Bdh2, Acads, Zeb1, Slc7a12, Ythdf1, Pop5,
Per1, Pdcd2, Mrps16, RGD1561181, Scnm1, Inmt, Sgta, Ephx1, Bag3, Igfbp5, Gda, Mesd, Stmn1, Tmem252, Dpp4, Uap1l1, Dcxr, Grhpr, Smad5, Samm50, LOC302085, Cmtr1, Napa, Sdhb, G6pc1,
St3gal6, Msrb1, Slc22a18, Nme2, Fmo1, Slc2a5, Pxmp2, PTHR1, Son, Stk38, Rtcb, Psma5, Pgam1, Ppcs, Pkig, Atp5f1c, Atp5po, Klf9, Psma4, Bag6, Nomo1, Hspbap1, Crat, Tmem147, Tob2,
Plau, Clybl, Slc25a10, Cox7b, Net1, Alad, LOC100125365, Cuta, Hopx, Spats2, Bckdhb, Pmpca, Fbxo9, Dynll2, Kdelr1, Aifm1, Ctsl, Pbld1, Park7, Ap2m1, Eef2, Itpa, Txn1, Ip6k1, Prodh2,
Dph3, Apoe, Upb1, Igsf11, Ybx3, Eef1b2, Oplah, Akr7a3

Down-regulated or lower (292):
Selenof, Ppfibp1, Gclm, Etnk1, Nup35, Akap4, Phb2, Ahcy, Tcp1, Pgk1, C1h19orf12, Atp5pb, Atp5f1a, Irf2bpl, Polr2g, G3bp2, Calb1, Ccng1, Ndufb11, Bpgm, Cycs, Vdac3, Rnf128, Dio1, Atp5mc1,
Acsl4, Puf60, Zfp36l1, Isyna1, Mccc1, Nipsnap1, Bsg, Rsl1d1, Tmed2, Iah1, Dennd5a, Atp1b1, Eif3h, Ccl6, Gfm1, UGT1A6, Sdhd, Rpl35a, Csrp1, Nptxr, Fbln5, Ctsh, Col4a5, Bri3, Gchfr,
Txnip, Prc1, Adora3, P4hb, Ppp4r3a, Plekhb2, Nedd4, Cdc42, Papolb, Gdi2, Hspa8, Serp1, Ubl3, Capn15, Mmp2, Fem1b, Clcnka, Inhbe, Ivns1abp, Pts, Arpin, Haus7, Dlat, Nek7, Cyb5b,
Capg, Abtb2, Arf4, Gpm6a, Ankrd10, Akr1b1, Tpt1, LOC103690178, Selenow, Ankrd13c, Gal, Atp5f1d, Cenatac, Atp6v1f, Zfp746, Reck, Smim14, Adi1, Glul, Flna, Nrep, Prp2, Chmp5, Ces1c, Hoga1,
Dusp7, Lage3, Rack1, Dcn, Faap24, Ddx27, Mtmr10, Gsta2, Slco1a1, Mpc1, Hmga2, Btbd1, Nfe2l2, Ciao2b, Pdcd6ip, Cxxc5, Ndufb8, Sc5d, Fndc3a, Id3, Cyb5a, Bkgd, Hadhb, Ndrg1, Abhd14b,
Atp1b3, Map3k12, Nnt, Rab3ip, Tnc, Cmpk1, Dusp2, Ivd, Rfk, Umod, Scn4a, Pfdn5, Mrps5, Timm23, Ppp1cb, Sostdc1, Nlgn2, Selenop, Rnasek, Ldhal1, Pgrmc1, Map4k3, Tagln2, Maged2, Ppp1cc,
Pcbp1, Spp1, Pth, Auh, Itm2c, Arl6, Hnmt, Acsm2, Pyroxd2, Cdk1, Sccpdh, Osgin1, Cndp1, Uba2, Npm1, Vps25, Popdc2, Ermp1, Rdh16, Cth, Rab29, Immt, Tagln, Ndufs2, Pklr,
Smim7, Laptm4b, Hrg, Wls, Aldh6a1, Marcks, Hao2, Slc31a2, Cdc50a, Papola, Slc35b3, Tspan12, Tmem230, Pccb, Srsf5, Idh3g, Dhtkd1, Tmed7, Ssr2, Echs1, Col18a1, Enpep, Vegfa, Anxa5, Mdh2,
Pcolce, Fmo3, Mtmr6, Atp6v1a, G0s2, Canx, C13h1orf116, Thada, Mxd4, Papss1, Anxa1, Gatm, Vps51, Asxl1, Ogt, S100a1, Ldha, Mat2b, Spon1, Rpl6, Tuba1b, Tgoln2, Psma1, Prdx1, Cdkn1c,
Tubb4b, Retsat, Pld2, Mal2, Tarbp2, Pnp, Spcs3, Rpsa, Calm2, Katnbl1, Tspan8, Gpx8, Adss2, Gpha2, Pabir1, Ibsp, C5h1orf210, Agxt2, Pnrc2, Lamp2, Snx3, Slc25a3, Vps29, Slco1a8, Pole4,
Defb1, Glod5, Prps1, Gc, Nudt4, Dstn, Pgm2, Gstp1, Sorbs1, Banf1, Prpsap2, Ndfip1, Azi2, Golga7, Atp5mc2, Alcam, H1f0, Cisd1, Tpm4, Cs, Dapk1, Sdcbp, Ptpro, Fgf9, Ywhah,
Rpl23, Egf, S100a4, Tacr1, Serpini2, Suclg1, Ppp1r36, Tspan3, Pef1, Znrf1, Srsf11, Cdo1, Cggbp1, Cept1, Slc3a1, Uqcrc2, Tff3
